Organism: Homo sapiens
Source: Enrichr library L1000 Kinase and GPCR Perturbations
Set type: genes differentially expressed after knockdown, knockout, mutation or overexpression of the named gene
Resource: https://clue.io/

Up-regulated or higher (300):
ABCA8, ABCG1, ACOX1, ACSL3, ACVRL1, AJAP1, AKAP10, ALDH3A2, ANP32A-IT1, ARAP3, ARNT, ASMTL-AS1, ATF7IP, ATG12, ATP1A2, ATP8B3, B3GALT1, BCAP31, BPI, BRD8, BRSK2, BTAF1, CACNA1C, CACNA1E, CALD1,
CASP4, CCDC121, CCDC144A, CCL7, CCN6, CCZ1, CD1A, CD1C, CD37, CDC42BPA, CDH13, CDH3, CEP295, CEP41, CFLAR, CGGBP1, CHKA, CHRNA1, CNGA1, CNGA3, CNGB1, COQ10B, COQ8B, CSF1, CSH1,
CSHL1, CYP46A1, CYSLTR1, DBF4B, DDR1-DT, DENND4C, DIPK2B, DLG2, DNM1, DOCK3, DSTNP2, DUSP21, DYM, EDNRB, EFHC2, EIF3J, ELOVL5, ELP6, EPB41L4A-DT, ERO1B, EXOC5, F9, FAM13B, FAM20B, FAM76A,
FCAR, FER1L4, FFAR3, FGF21, FGF8, FGFR1, FKBP4, FLJ11292, FLJ20712, FLJ42627, FRAT1, FUBP1, FZD9, GABRB1, GAST, GDF15, GEMIN8, GGCX, GHSR, GIMAP4, GJA3, GNRH1, GON4L, GP6, GPC1,
GPLD1, GPR68, GPR75, GPR88, GPRASP3, GPX5, GRK3, GRM3, GRM5, GTF2H2B, H4C7, HBP1, HCG9, HCRTR2, HSPB3, ICOSLG, IKZF1, IL12RB1, IL9R, INSIG1, INSL5, ITGB1, KCND3, KCNK10, KIAA0509,
KIAA0753, KIR2DL4, KIR2DS4, KLHL35, KPNA1, LAMA1, LAMB4, LCN2, LILRA1, LIMK2, LINS1, LLPH, LOC100130331, LOC100131298, LOC100507164, LOC220077, LOC647070, LRRC19, LRTM1, LYRM2, MAGIX, MAML1, MAPK8IP1, MAPKAPK5-AS1, MBTD1,
MEX3C, MFAP1, MFAP3, MGC13053, MINDY2, MIP, MLLT1, MMP17, MRNIP, MSMB, MYLK3, MZB1, NEK9, NEU3, NEUROG1, NGLY1, NLGN3, NLK, NMI, NMUR1, NPIPB3, NPM1, NPVF, NR2E3, NRSN2,
NUAK1, NXPH4, ONECUT1, OPRD1, OR3A1, ORAI2, ORC4, OSBPL2, OSBPL7, PAPSS2, PBOV1, PCDHA10, PCDHA9, PDE6A, PDZD2, PDZRN4, PEX11A, PHEX, PIAS1, PIAS2, PIGG, PIN4, PKD1L1-AS1, PKD2L2, PLA2G2F,
PLA2R1, PMFBP1, POU6F2, PPBPP2, PPFIA1, PPP1R37, PPP1R9A, PPT1, PPY, PRKAG2, PRSS21, PTPRN2, RAB4B, RAB5A, RAB8B, RAPGEF1, RASA2, RAX, RBFOX1, RBM5, RFX1, RIOK3, RNF19A, RPE65, RPGR,
RRAGB, RRN3P1, SCN8A, SCRT1, SH2D3C, SLC1A3, SLC23A2, SLC26A10P, SLC66A2, SMAD2, SNAP23, SNRK, SOX1, SP140L, SPAG16, SQOR, ST8SIA5, STAG3L1, STAT5B, STK38, STRN4, TAOK2, TAS2R3, TBL1Y, TDG,
TEX41, TFAP2A, THAP9, THNSL1, TLR2, TLR5, TMEM11, TMEM144, TMEM165, TNFRSF8, TNNI3, TOX4, TP73, TPD52, TRIM23, TRIT1, TRPV5, TTLL5, TUBA3D, UBE2B, UBFD1, UBR2, UGT2B15, USP46, VAV1,
VENTXP1, WAC, WDR7, WNT3, WNT4, WNT5A, WSB1, XIAP, YIPF4, ZFAND3, ZNF214, ZNF221, ZNF224, ZNF225, ZNF287, ZNF304, ZNF322P1, ZNF440, ZNF471, ZNF557, ZNF613, ZNF770, ZNF839, ZSCAN32, ZSCAN9

Down-regulated or lower (300):
CEACAM4 AP5S1 PLCG1 GP5 MAPKAP1 EML2 FAM3C IL32 DCTN5 TOM1 TATDN2 DHX38 HTR6 RNF40 TOLLIP NPY1R CDKL2 TBKBP1 SMG5 NME1 FGF3 EEF1A1 SMYD5 ACTR1B COA3
BORCS6 SCLY SAFB KRT8P12 KIF5A CDC25A GJD2 PSME3 PRSS1 PTGS2 JAK3 IFNA2 KRT33B GIT1 MED9 SENP3 FAM222B NOC4L HIF1A ZNF408 METTL3 GLRA1 MINK1 SLC39A1 ANKRD40
AAR2 DNPEP DRC4 NOL6 IFT38 NOL3 LOC100507424 PLXDC1 SCN5A FAM234B KLF6 DDX19A RANGAP1 OR2H2 DUS2 SYCP1 HELZ UBL4A DNAJC9 RAD54B GATAD2A ESPL1 RASGRF1 SF3B4 C1orf159
GOLIM4 PFKFB2 RUFY3 KRTAP5-9 HCRT PAK4 TAS2R4 CORO1B SPDL1 ARID3A EXOSC9 ZSCAN16 TSSC4 METTL1 PRDM16 GRM4 HCN2 NACA2 PUS7L DNAAF5 BTK CEMIP2 WDR77 VWA1 MKRN7P
ORC5 NIN FMO6P PLPPR2 NUDCD3 NKX6-1 ELOVL1 KCTD2 RPL30 INTS1 CDC14B RPL41 RBM19 HOOK2 LDHC CLN6 COPS7B PRR3 TXNDC9 LARP4 ERCC6L OPRL1 PLEKHG6 SNRPD1 GTF3C1
METTL13 MTMR8 ARPC5 ZNF3 SERGEF IFI35 RIMS3 GFOD3P RNF126P1 RPL23A SLC26A1 LIMK1 HTR1D PTPA DNASE1 RPS20 CAMK2A NALF1 U2SURP POLL DUS1L TMEM151B PAK6 METTL8 BBS7
RPS10 PPFIA4 HOXC4 APTX ARAP2 EMILIN1 CA5B MROH9 SLC18A1 ARHGEF11 ROBO4 WDR59 RPS6 CORO7 MYOZ2 LDAF1 CACTIN NAGA RPIA INTS15 DNTT RPLP1 EML1 HADHB JPH2
E2F4 SNX11 STIM1 OPA1 MTHFSD PLK4 TUB RPL32 PSG4 MTNR1B DDX46 KLK12 PLIN2 DNMT1 YIPF2 CAT RPS24 TOP3B NUDT1 UBAP2 RANBP10 B3GALT5 DENND4B MRTO4 GRTP1
LMX1B ASB13 GRHPR TYRO3 UBXN6 FBXO42 PIK3CB TNK2 TMEM222 PRSS22 GTPBP3 TMEM43 DHRS1 CRTC1 BICDL1 DLEU1 IGF2-AS UTP18 PIP4K2C PGAM2 GLP1R TMEM8B CLDN16 SNRPF IGHG1
FSTL4 DNAJC12 PFDN6 RBM15 AARS1 NPAS2 ACADS SIX5 TUBD1 SORBS3 DDX28 CUEDC1 CIAPIN1 BAIAP2L2 XPA EIF2B1 LYPLA2P1 SNRNP70 POLA1 CFL1 CHCHD3 ATP6V0A4 CLTC GGA2 RPS23
ADGRE5 RPS15A OXA1L STX10 TMPRSS11D ELMO3 SHOC2 CYP2A7P1 CHST3 EMP1 LMO7 ARHGAP24 GUCA1B TJAP1 ZFP36L2 ACKR2 RPL22 AOC2 CAV3 CCDC25 SMG6 ATP2A1 BMS1 NOP16 DIXDC1
GIPC1 HAND2 HNF1A PCNT TOP3A B4GALT2 SNTB2 USH1C PRUNE2 DRG2 GYPB CZIB TUSC2 AARSD1 ACTR1A RPS18 DCAF7 TMEM80 TRIB3 KRT84 CCDC134 TAFAZZIN NSMCE4A OR7E24 SPMAP2

Gene set: FFAR1 knockdown 96h HEPG2
